Gene set: ATM knockdown 96h HCC515
Species: Homo sapiens
Database: Enrichr library L1000 Kinase and GPCR Perturbations
Set type: genes differentially expressed after knockdown, knockout, mutation or overexpression of the named gene
Resource: https://clue.io/

Up-regulated or higher (300):
RBBP6 HEXA-AS1 NOD1 RECK MYO7B SULT1E1 DIP2A LOC92249 ZNF157 CYP4F2 KRT37 GPR3 CPLANE2 METTL9 PPAT PVT1 FSCN2 ADGRE1 TLX2 BMP8B ESR2 ADGRB3 SYK CDK10 CAPN10
MEAK7 DNAJC4 TSC22D3 BPESC1 ZCWPW1 VPS26C SENP6 IFNA8 ZNF674 RAB40AL PPBPP2 OR11A1 VENTXP1 OR1E1 SLC25A42 RNF187 CFAP46 C17orf75 PDE6C HCRTR1 VHL PITPNM3 SLC25A31 OR2J3 GPR135
ARFGAP1 CDIP1 ABCC6 TFEB C5AR2 KAT2A CDC37 PCDHA2 PDC UBR5 POU2F1 CARTPT OMP WNT3 ATP2B3 BRD7P3 ZFTRAF1 ANGPTL8 SCAND2P NEU2 ZNF81 FGF12 NMUR1 RPA4 PAX4
BOK C5 ZNF821 CALCR TAF6 MTAP KRTAP4-7 C14orf93 MROH9 GNRHR TBX2 KCND1 H2AC4 SNAP25 CDKN2A-AS1 MAPK14 OR2F2 NTN3 PI15 AVPR1A GUCY2D SLC4A8 LINC00837 NTN1 PPP1R3D
ST3GAL5 KLHL11 PRX OR2S2 ARB2A IKZF1 L3MBTL1 MTMR7 BPY2 FOXF2 SCAI PRDM8 TSLIG2 ADM2 FBXL12 MRTFA PRDM13 AP4E1 PILRB CRYGA SMIM8 THAP9 ANKMY2 DNASE1L2 CCL16
PDE6H LUZP1 NECAB3 LOC100287387 GNGT1 PAPOLG DYNC1I1 CYSLTR1 KCNK15 LIG3 RAB9BP1 MKS1 EPN1 POLM UPK3A SPAST DBP TAS2R14 RFPL1 NPAS1 RGS12 POU2F2 ABCB4 ZSWIM1 LOC100505960
CLCA3P SPRED2 TBKBP1 MLLT1 GSTZ1 STAT5B UPF1 SCRT1 STK3 MAU2 SRC ENSA GCM1 ALDOC EVPL KIF25-AS1 NIPBL ZNF638 DISC1 KEAP1 MAL MAGEB4 PPY2P SAA3P CCDC22
KIF24 KRTAP5-8 C13ORF41 IL3 PPFIA3 TMA7 LRRC32 FBXO4 FRMD4B RPL19 SIGLEC6 CCDC121 CFAP410 MTRF1L SLC25A6 TBCE ANKRD26 IL9R NOL10 PPT2 CDH6 NSUN5 CDC14A ZNF254 LOC100131532
APOE PROZ AGGF1 TRGV5 AFAP1 JAK3 KRT19P2 GARNL3 NAP1L2 TPD52 SLC22A7 F2 PCDHGA11 CORIN ZBTB33 GABRR1 ZNF268 RXFP3 MLLT10 PLA2G2E H2BC11 TTI1 MAGEA8 SH2B1 PPP2R1A
MFGE8 RFX3 AANAT SCRIB CBFA2T2 GLT8D2 EXTL1 DOT1L MASP1 ZNF355P NYX ACSL3 EFNA2 POLR2J2 ADGRV1 DNAJC15 NPHP1 KCNA4 F10 ZNF839 MLNR HSD17B3 BRWD1 PIGP RAP2A
CRHR1 WBP4 SORCS3 SEL1L PAPSS1 UBC ZNF205-AS1 MORC1 GALNS LOC100505870 DOP1B RASAL2 HOXB8 TNPO3 RAB6B PBOV1 NMBR STARD5 ZNF780B DNAJA3 FETUB GPR173 GAS8-AS1 DUSP21 RAVER2
ART4 OPRM1 GSTM1 CSF2 APOC3 THPO FN3K MYO7A POU3F3 MST1L TPMT CNOT4 ASMTL-AS1 EXOC6B FCGR1A PCDH11X LCMT2 FOXN1 ZNF407 HTR1A LIPA RAB28 CRK DRD3 OPN1SW

Down-regulated or lower (300):
EYA3, VDAC3, SUOX, THRAP3, FOXI1, KLHL20, RPS15A, PIWIL2, OR5I1, ARHGAP24, FOXL1, RBM34, SEC14L4, PTPN22, POU6F1, TBX4, USP19, HOXA2, KCNQ4, PLSCR2, AEN, MTMR6, TTK, PPM1B, LGI1,
HMGN3, NPY6RP, OCLM, RBM12B-AS1, SOCS3, RPL39, RGR, ATXN1, DDR1-DT, NPR2, SRPRA, F2RL3, KCNC3, ADCY10, ALG5, KIF21B, LACTB2, CYP2C19, KIFAP3, TBX10, MAGOH2P, CEMP1, ATG10, MYOZ1, AZI2,
PLAA, SBNO1, AKAP8, CIAPIN1, SH3BP1, CHM, AUNIP, PRR4, SLC4A7, ANKRD1, TLE1, ERBB2, NTSR1, CDX2, TFIP11, CEP83, NDUFA9, IFNA16, PAQR5, DCAKD, SLC9A1, TUBB6, PRAMEF11, SUPT3H, CSNK1G1,
GRIN2B, HIF1A, METTL13, CASP5, GUCA1B, KIR3DX1, USP9Y, EVX1, CYP2A7, DDX52, CEBPA, DGKE, CD80, SNORA21, SAP30L-AS1, ADRB1, GOLT1B, MAP2K6, NF2, PRB3, TMX2, ROS1, SUSD5, LIMK1, BEAN1,
SNAPC2, ANTXR1, IRS4, FLI1, ROBO4, COX10, P2RX6, CASP7, DNAJC8, ABCC8, SLC22A6, PTPN14, LILRB3, MYF6, CXCR6, DBF4B, ADAM20, CDHR1, IHH, PCNA, PPP2CB, KRT32, ZNF180, SRSF10, PART1,
CACNG5, PCDHGB6, PQBP1, PSMC1, NDEL1, HADH, CACNB1, NCK2, BAZ2A, EMILIN1, CSRP1, VGLL4, ELAC2, TNFRSF10D, NACA2, CIAO1, LRRC75B, CCDC134, ENG, SMOX, LDHAL6B, WTAP, PHF24, CYTH3, RABL6,
DTYMK, BABAM2, TM2D1, TYRO3, ADAMTS8, GSN-AS1, DNA2, SP3P, CYP26A1, DLK2, TAL1, LOC57399, MUSK, LOC730227, BCAR3, DBN1, MKLN1, CPAP, SLC13A3, KIF18B, OR2H2, PIAS1, UBE3A, OAZ1, TPM3,
HBBP1, TSFM, LRRC3, LILRB1, CARM1, DDR1, NOL6, AMELY, GPR31, MOB1A, PHLPP2, IQCK, RHBDD3, DAPP1, FBXO40, RPS23, WHRN, MAP1B, OR10C1, PRKACG, KCNQ1DN, CSNK2A1, GIGYF2, CEP250, EEF1A2,
UCHL5, PROS1, OSM, IL20RA, INTS6, ADRA1A, UBXN4, PPIL2, VN1R1, MTNR1B, LOC646934, PRPF4, CACNG1, GPC4, KEL, KYAT3, ADAM18, TMEM238L, SLC39A9, FGF16, PRB1, LOC729799, CENPB, SPART, POM121,
POLR3K, NT5E, RHBG, CLN8, HNRNPL, FAM224A, PICALM, PCNP, CSTF2T, MYOC, RORC, TCP10L3, ITGA5, LRP10, LGSN, PREX2, PDE4D, MYO5A, PGP, SLC6A5, ZNF175, CDC25B, GAP43, CD6, CNGB3,
TAF1, LINC03124, EPHA5, C14ORF56, SZRD1, TCL6, HEXIM1, C1D, GJA5, ARFIP2, ACRV1, TBC1D29P, KCNS1, CNDP2, OGFR, BCL9, ABCF2, PDE10A, LOC100128640, DNMT1, USP29, GDAP1L1, MT4, NUP214, KCNJ14,
CMKLR1, FOXM1, C1orf21, OR52A1, GPR75, IDH3B, UQCR10, DLX4, DLGAP2, PRKD1, MRPL20, FEM1C, TUB, LY96, OR12D3, IGHG1, NOS1, MATN1, ARID3B, CTSC, PPP4R1, TBC1D15, TSPY1, IAPP, UBE2D4
